# GW-441756

Organism: Homo sapiens
Source: Enrichr library LINCS L1000 Chem Pert Consensus Sigs
Set type: genes differentially expressed after treatment with a drug or compound
Resource: https://maayanlab.cloud/sigcom-lincs/#/Download

Up-regulated or higher (245):
ADH5, PSAT1, ALDH3A2, NUPR1, MID1, ZNF264, RUFY3, HERPUD1, KCNJ2, RCN1, MOCOS, MUC16, DUSP5, PCK2, TSPAN5, COMT, COQ8A, ATXN1, PLSCR4, FCGBP, MYOT, MKNK2, ACTA2, PTPRE, DPYSL2,
MBNL2, REEP1, ATF4, ZNF160, IDH1, XYLT1, TIMP3, ASS1, KRT23, TPM3, CEMIP, MID1IP1, MYL2, BTBD3, OLFML3, CDC20, CNR1, ERLIN1, MSMO1, MTHFD2, EXOSC4, ANK2, CHAC1, PTGIS, SLC30A1,
STC2, PEG10, CFD, ATP1A2, PPP3CA, SGCD, CANX, EIF1AY, RGCC, SH3YL1, OAS2, TNFRSF11B, PCSK1, PSMB9, UGT2B17, NLGN4X, KIF1A, TNNC2, HEATR1, FBLN5, ERLIN2, AGT, GATM, MT1G, TRIB3,
SRPX, GAP43, KDM5D, KLHL41, UBQLN2, IGFBP5, GRIA2, DACH1, IGFBP2, RBP1, TXNIP, CISD1, FST, NOTCH2NLA, GSTT1, SPRY4, SRGAP3, SCD, MT1M, KRT7, ACTN2, SORBS2, LY6E, ST6GALNAC5, SEMA5A,
S100A6, ASNS, FOLR1, ACTA1, EFHD1, PAPSS2, EDN3, ALDH9A1, SYT1, SCGB1D2, CKM, SMPX, MAB21L1, AMOTL2, GPD1L, SUV39H1, FXYD3, SCGB2A1, IRS2, DKK1, TBC1D9B, STMN2, NT5E, CDH2, LRRN3,
VAPA, OPN3, CRYBG1, ARHGAP32, COG2, DMAC2L, MT1E, SLC38A2, CST1, KCTD14, GNPAT, PCSK1N, AZU1, BRINP1, SCN3A, TNNC1, COBL, POLR2I, CHMP4A, EDEM1, RNASE2, CAST, C2CD5, ATP8B1, MT1H,
MTMR4, DCN, CCNG2, HACD3, SKP2, MAP3K5, NRN1, IGFBP6, TRIM16, FJX1, ANK3, PEG3, RPS6KA2, IFIT1, HEG1, RPS4Y1, IFI44L, DYRK4, EXPH5, PCDH9, VPS28, TST, ACSF2, SERPINE2, RTN2,
FAM3C, NR1D2, RHOBTB3, PRPF4, VSNL1, RUNX1, MB, ATP1B2, CTNNB1, FABP7, PTN, SYT17, NFASC, SACM1L, ACOX2, ATP2A2, SUCLG2, PYCR1, CSRP3, ADO, CDC25B, LMO2, PADI2, ZIC1, CD99,
AREG, DPYD, COPS7A, MX1, CTH, SPRED2, CDC42EP3, DDIT4, TBL1X, EFR3A, SLC24A3, STAR, SCNN1A, NEBL, RAP1GDS1, PHGDH, MAGED1, SFRP1, MYL1, TFF3, LGALS3BP, SLC2A10, LDB3, TACC1, MME,
PDGFC, IFIT5, LGALS3, ALDH6A1, UBE3B, MMP7, TTN, ARHGAP29, PAMR1, AGTR1, IFI35, MT3, SSPN, TENT5A, DNAJC12, CHGB, MT1F, TSPAN7, FZD7, SLN

Down-regulated or lower (246):
ABCC4, ABCG1, ACKR3, ACTN1, ADAM28, ADAMDEC1, ADIPOQ, AHNAK2, AIM2, AK4, AKR1C2, AMDHD2, ANGPTL4, ANPEP, APOBEC3A, ARG1, ASPN, ATF3, BANK1, BATF, BAZ1A, BCL11B, BCL2A1, BHLHE41, BIRC3,
BRD4, BTG3, C5AR1, CALML5, CCL19, CCL2, CCL20, CCL5, CCR5, CCR7, CD2, CD34, CD36, CD37, CD3D, CD48, CD52, CD69, CD7, CD8A, CD96, CEACAM8, CLEC2B, CLEC7A, CNPY3,
COL14A1, COL18A1, COL7A1, COQ10B, COX7B, COXFA4L2, CRISP3, CRK, CSF2RB, CSRP2, CST7, CTSC, CTSW, CXCL1, CXCL13, CXCL14, CXCL6, CXCL8, CXCL9, CYBB, CYCS, CYTIP, DEFA4, DEFB1, DLX2,
DNAJB1, EGR3, EOGT, EPHA2, ETS2, EVI2A, F2RL1, F5, FABP4, FABP5, FAM162A, FCGR2B, FCGR3B, FCN1, FGFR3, FOLR2, FOSL1, FXYD2, FYB1, FZD5, FZD6, G0S2, GEM, GLO1, GPR171,
GPR183, GPR65, GPR88, GPRC5C, GUCY1A1, GZMA, GZMB, GZMH, GZMK, HAT1, HIVEP1, HLA-DPB1, HOMER2, HPRT1, HSP90AA1, HSPA1A, HSPA6, HSPB8, HSPH1, IGHMBP2, IGLL1, IL1RN, IL2RB, IL2RG, IL32,
IL36G, IL6R, IL7R, ITGAE, ITGAV, ITK, JMJD6, JUN, KLF2, KLF6, KLK11, KLRB1, KRT14, KRT16, KRT17, KRT6A, LAMB3, LAPTM4B, LCK, LCN2, LRRFIP1, LTF, LY96, LYN, LYZ,
MAFB, MAN2B1, MBP, MCOLN1, MECOM, MEOX1, MMP10, MMP9, MNS1, MS4A4A, MUC5AC, MXRA7, MYBL2, MYO5A, NCF4, NKG7, NMU, NPL, NR4A1, OAT, ODC1, ORM1, OSTM1, P2RX5, P2RY13,
PAX5, PDCD10, PDZK1IP1, PFKFB3, PFKP, PGAM1, PGGHG, PI3, PLA2G7, PLBD1, PLEKHA1, PLOD2, PLTP, POLR3G, PPIG, PPP1R13B, PRF1, PROM1, PSMA7, PTGER4, PTHLH, RABEP2, RARRES2, RBMS1, RBP4,
RBPMS, RGS1, RGS2, RHOB, RHOF, RUNX3, S100A12, S100A2, S100A7, S100A8, S100A9, SAMSN1, SCRN1, SELL, SERPINB3, SERPINB4, SLC44A4, SLC4A7, SOX9, SPRR1A, SPRR1B, STK17A, STK39, SULT1C2, TAF1D,
TBC1D31, TCN1, TGFB1, THAP11, THBS1, TIGAR, TMEM45A, TNC, TNFAIP8, TNFSF10, TOX3, TPSAB1, TPSB2, TRAT1, TUBA1A, TUBB2A, TUFT1, UCP2, VCAM1, VDAC1, VNN1
